Organism: Homo sapiens
Source: Enrichr library LINCS L1000 Chem Pert Consensus Sigs
Set type: genes differentially expressed after treatment with a drug or compound
Resource: https://maayanlab.cloud/sigcom-lincs/#/Download

Up-regulated or higher (249):
PSME2, PSMB5, MCAM, PLOD2, HHEX, HLA-DPB1, ADGRG6, MT1HL1, VIL1, MBOAT7, ARHGEF40, TUBB, COMT, MX1, EXOSC4, SCGB2A1, CALML4, SSPN, SLC27A3, MTCH2, LRP8, GINS1, PRDX2, CSRP1, SRC,
RPS6KA1, TRIM22, BSCL2, STK39, RBP1, STX3, FADS1, ATP1A2, NPIPB3, RAB11FIP1, MT1H, USP13, ANXA3, RNASE6, ZNF652, FRZB, LTB, TCTN2, ALDH1A1, MUC5AC, PRSS21, LMO3, PVALB, E2F2, FCGBP,
NFATC3, LEFTY1, VPS35, DHCR7, S100A14, LYZ, PXDN, CA9, ZIC1, TRIM44, TOX3, TMEM97, MAGED1, PDE8B, SEC23A, HS3ST1, DHDDS, SMARCA1, CACNA1A, RASSF2, MEIS1, SCG5, AKAP7, SEMA6A, IFI44L,
GPC3, VSNL1, SLC37A1, ITGA6, SPINK5, AXL, SALL2, CTNNB1, CD36, TIMP4, BMP7, ENPP1, POSTN, PEG3, NDN, IFITM1, LGALS9, SLC6A8, STXBP2, CDC45, TP53I3, MAPKAPK3, BST2, F3, RND2,
MYL4, RANBP1, LPP, FIBP, KRT20, KRT19, RSAD2, RAMP1, CLNS1A, TSPYL5, IDH1, HIRA, AGR2, IFITM2, PAK1, GSTM3, HPGD, SASH3, CEACAM6, CD1C, RRM1, SLC2A10, PHYH, IARS2, APOH,
TMEM47, TSPAN8, RRP8, HMBS, GDE1, DAXX, HDHD5, LGR4, SQLE, RPS4Y1, TNNC1, SRPX, ABLIM1, LASP1, CCDC86, PDGFC, MSX1, RETSAT, DMD, IFT57, GBP1, KLHL23, MATN2, PARL, MT1F,
FZD5, CHKA, TUBB2A, ACSL3, TSPAN5, PSMD2, SLC16A4, MT1E, CAMK2N1, NME4, MT3, ANG, IFI27, MX2, GALNT12, SELENOP, EIF1AY, HOPX, MT2A, CEACAM5, CST3, LGR5, IFITM3, HLA-DMB, KDM5D,
CD59, CASP2, PLN, PRAME, B4GALT4, PTPRN2, HK2, CYP4B1, MUC2, SPARCL1, PNMA8A, CREB1, TYROBP, MFN1, CEACAM1, GASK1B, MARCKSL1, DES, NT5E, MICAL2, C2CD5, PTGIS, LTBP1, RHOB, FGD6,
GSTT1, OPHN1, COX8A, FAM162A, ENO2, RRAGC, CTSZ, TUBA1A, KRT8, PHACTR2, AK4, SCD5, ZBTB20, CAND2, TNC, MGLL, IL1RN, TFF2, ISG15, PSMD1, ATP1B2, DDX3Y, ABCA1, TESC, RARRES2,
UBE2E3, DNAJC10, IFI6, OSGEP, TFF3, MUC13, VAT1, PARP2, UCP2, OAT, ACKR3, FADS2, PLS1, BID, MT1G, EZR, CTSE, RBMS1, MFAP2, ITIH2, RNASE1, ST3GAL5, SPOCK1, DBN1

Down-regulated or lower (242):
ABCA2, ACAN, ACOT9, ACP5, ADAM10, ADCY9, ADD3, ADIRF, AKT3, ALG5, AMOTL2, AOPEP, AOX1, AQP3, ARID4B, ASS1, ATF3, ATP6V1B1, BAG3, C6, CCL4, CCNB1, CCNB2, CD38, CD58,
CD9, CDK5RAP3, CEP55, CEP57, CFB, CHI3L1, CHIC2, CHMP4A, CHST1, CKAP2, CLDN10, CLEC11A, CLGN, CNPY3, COCH, COL11A1, COL6A2, COMP, CP, CRIPT, CSGALNACT1, CTH, CXCL1, CXCL13, CXCL9,
DDX3X, DEFB1, DLGAP5, DUSP7, EFHD1, EFNB2, EIF3D, ELF3, ENGASE, ENPP2, EPN2, EVI2A, FBXO28, FBXO34, FEZ2, FGF13, FKBP11, FNBP1, FOSB, FUT8, FXYD5, G3BP1, GABRE, GAS1, GAS6,
GEM, GLA, GLUD1, GLUL, GNAI1, GOLGA5, GPR183, GSDME, GTF2B, GTF3A, HAX1, HMGB1, HMMR, HMOX1, HOXC10, HOXD1, HOXD3, HP, HSP90AA1, HSPA1A, HSPA6, HSPH1, ID3, IDO1, IL7R,
INPP5F, IRS2, ISLR, ITGB4, ITGBL1, ITM2C, JAG2, JCHAIN, JMJD6, KIFAP3, KLF5, KLK10, KLK11, KLK6, KRAS, KRT14, KRT15, KRT17, KRT5, KRT7, LIMK2, LUM, LY96, LYPD1, MAVS,
MICALL1, MICU2, MKNK1, MMP9, MPRIP, MRPS2, MSLN, MUC16, MUC4, MUC5B, NAT1, NBL1, NID2, NLGN4X, NMNAT2, NMRK1, NPRL2, NPTX2, NR4A2, OGDHL, OGT, OPN3, OXTR, PAEP, PBX3,
PCOLCE, PCOLCE2, PCSK6, PDE10A, PDE2A, PDGFRA, PDZK1IP1, PGF, PGGHG, PIEZO1, PIN1, PLAT, PLCB1, PLCL1, PLIN2, PLVAP, PLXND1, PNKP, POLR1D, PPP2R5E, PREPL, PRKCA, PRRG1, PSPC1, PTGER4,
PTK2, PTN, RAB13, RAPGEF2, RCAN2, RNF144A, RRAGD, RRS1, S100A2, S100A8, SAP18, SASH1, SCPEP1, SFRP1, SGK1, SHROOM2, SLAMF7, SLC11A2, SLC19A2, SLC31A2, SLC35F2, SLC38A6, SLC39A8, SLC48A1, SLCO3A1,
SLPI, SMAD6, SMAD7, SMC1A, SNAI2, SORBS2, SPCS3, SPR, ST6GAL1, ST6GALNAC5, STK10, SUCLA2, SUPV3L1, SYNM, TBC1D4, TDO2, TFAP2C, TFPI2, TGM1, TGM2, TIMM9, TM9SF3, TPBG, TRIB2, TRIM29,
TRIP6, TUT7, TXNIP, UBR7, UFM1, UGT8, VDR, VPS28, VWA8, WASF1, WASL, WBP2, XYLT1, ZBTB18, ZMYM2, ZNF22, ZNF532

Gene list: DH-97
